Organism: Homo sapiens
Source: Enrichr library LINCS L1000 Chem Pert Consensus Sigs
Set type: genes differentially expressed after treatment with a drug or compound
Resource: https://maayanlab.cloud/sigcom-lincs/#/Download

Up-regulated or higher (249):
VCAM1 PRUNE2 MRPL16 CAV2 JAG1 BCLAF1 PIR SMC2 RAD51AP1 FCGR2B NFE2L3 EZH2 NDC80 ARL5A CYCS POT1 PEX3 COL4A6 TXNDC9 ZWINT HOPX ZNF586 BHLHE41 NMD3 GAB2
PROM1 RFC3 UFM1 STEAP1 LMO3 ADGRG6 ME1 MLH1 EREG MBD2 OLFM4 PCLAF BCHE LXN SPINT2 SOSTDC1 CFH N4BP2L2 PRKACB SAP30 NTS GLIPR1 AKAP11 DSC3 COMMD10
QPCT TYMS MPPED2 SPP1 PCSK1 SELENOT FANCI SERPINB5 MYB KIF20A MAP7 CLCA4 SERPINB7 TMEM231 STAR MED21 KIF14 PDE4B SMC1A MOB4 GALNT11 CYTL1 RPF1 HMMR DLD
EXOSC8 RND3 SNAI2 RBBP8 EFNA1 NETO2 WWTR1 NMI PRC1 SERINC5 ACAA1 NFIB GINS2 RFC4 SLC35A5 FAM111A PEG3 LGR5 TRPS1 EIF3A ZSCAN18 NEFH NTRK2 SCRG1 ZNF274
HOXB7 LRP10 MPO PSMD14 ABCG1 MFSD1 CSRP1 PHKA1 HOXA10 CCND2 EHF SNAP25 RFC5 ELANE PCNA PSMC2 VSNL1 SHROOM2 FERMT1 NCAM1 SLC25A24 SERPINB3 MRPL42 RPRD1A ISOC1
PDCD10 HHEX LIMK2 REV1 CXCL13 FZD6 SLC39A6 CREG1 PDCD4 MKKS KLK8 SCEL MFN1 PRAME ANO1 KIF15 POLR2K MT1X ASXL2 NUP85 CLIC4 NCK1 CCNL1 ME2 CKS1B
TGFA EIF5A PLEKHA1 MYCBP COL4A5 TANK ZDHHC13 PAK1 SFRP4 XPO7 FAM114A1 LRP4 STX7 KLK10 SNRPD1 HOXB6 CST6 RANBP9 TWSG1 FPR3 HDGFL3 COG5 CHMP2B PAXBP1 NAP1L3
CLEC2B ATG3 PBK IMPA2 PTPRN2 CCL2 ACKR3 HSD11B1 TM2D1 S100P ETV1 HERPUD1 KLK6 PUF60 MALT1 CTSS NUSAP1 FOXE1 YBX3 CSGALNACT2 RELB PLCB4 CASP10 KLF4 SNX10
MIA RARRES1 FNDC3B CXADR PNMA8A LAP3 ZNF226 NAE1 ASCL1 CLPX HMGB2 STIMATE CHST1 GMNN CCR2 DHRS9 GRIA2 DNAJB9 ESRP1 SERPINB4 SPAG1 FN1 MYC ATP10D HOXC6
CREBL2 CSGALNACT1 BAALC GINS1 CKAP2 MS4A4A CCL18 ENC1 MUC4 WASHC4 CENPU GLI2 GOLT1B TMEM45A TJP1 RNFT1 RNF138 SELENOP KLHDC8A MMP12 NEK2 PDHX S100A8 PTS

Down-regulated or lower (243):
ABCC3, ACSL5, ACTA1, ACTN2, ADH1B, ADH5, ADIRF, AGT, AKR1B1, AKR1C2, ANKRD28, ANPEP, APOB, APOC2, APOM, AREG, ARHGAP26, ARPC4, ASS1, ATP2A1, ATP8B1, BASP1, BEX3, BSG, BST2,
C2CD5, C3, C4BPA, CA12, CADM1, CAP2, CAPG, CCL5, CD8A, CDK16, CEMIP2, CHAC1, CHN2, CKM, CKMT2, CLIC3, COL6A1, COL6A3, COQ8A, COX7A1, CPE, CRISP3, CRK, CSRP2, CST1,
CST2, CST4, CTSH, CTSW, CX3CR1, CXCL14, DCN, DFFA, DIPK1A, DKK1, DMBT1, DNAJB6, DPP4, DPYSL2, DUSP5, E2F2, ECM1, ENO3, EPAS1, EPHX1, EZR, F3, FABP5, FBLN1, FHL1,
FLNA, FLT1, FNBP1, FOLR1, FOXF2, FST, FSTL1, G6PD, GAL, GALNT6, GEM, GJA1, GNAS, GNG11, GPC3, GPX4, GSTM3, HBB, HDDC2, HMGCS1, HSPA2, ID1, ID3, IFI30, IFI6,
IFITM1, IFITM2, IGFBP2, IGFBP4, IGFBP6, IL1RN, IL32, IL7R, ISG15, ITGBL1, JCHAIN, KCNJ2, KCNS3, KLHL41, LCK, LGALS1, LGALS3, LGALS3BP, LPCAT1, LPL, LSM5, LTF, LUM, LYZ, MAMLD1,
MAZ, MB, MEIS2, MMP9, MSMO1, MTCL1, MTRR, MX1, MX2, MXRA5, MXRA7, MYBPC1, MYBPC2, MYL1, MYL2, MYL6B, MYOZ1, NDUFB1, NID1, NR3C1, ODAM, OGFOD1, P4HTM, PACSIN2, PCOLCE,
PDGFC, PDGFD, PDGFRB, PDLIM7, PEG10, PF4, PFKL, PGGHG, PITPNC1, PKM, PLIN2, PLVAP, PLXNB2, POLR2I, POLR2L, PRF1, PRPF4, PSG5, PTGDS, PTGES, PTP4A2, PTP4A3, PYGM, QPRT, RASGRP1,
RASSF2, RCAN2, RCN1, REEP1, REG1A, REG1B, REG3A, RELN, RFTN1, RGS16, RIPOR2, RRAGD, RTN2, RUVBL1, S100A10, SDC4, SERPINA1, SERPINF1, SFN, SFTPA2, SFTPC, SIRT3, SKP2, SLC16A6, SLC5A6,
SLC7A5, SLCO4A1, SLN, SMPX, SMYD3, SPATA20, SPINK1, SPOCK2, STATH, STC2, STK10, STXBP2, SYBU, TAF10, TATDN2, TAX1BP3, TBCD, TGFB1, THY1, TIMP2, TIMP3, TMC5, TMEM131L, TMEM158, TNFRSF11B,
TNNC1, TNNC2, TNNI1, TNNI2, TPM2, TPST2, TTN, TTR, TUBB2B, UBB, UBQLN2, USP11, USP13, WDR45, YTHDF1, ZBTB18, ZEB1, ZFP36L1

Gene list: Aztreonam
